Organism: Homo sapiens
Source: Harmonizome dataset CMAP Signatures of Differentially Expressed Genes for Small Molecules
Set type: small molecule perturbation
Association: gene-small molecule associations by differential expression of gene following small molecule perturbation
Measurement: gene expression by microarray

Increased expression (98):
- ACADS (acyl-CoA dehydrogenase short chain)
- ACOX3 (acyl-CoA oxidase 3, pristanoyl)
- AMT (aminomethyltransferase)
- ARL14 (ARF like GTPase 14)
- ATP2C2 (ATPase secretory pathway Ca2+ transporting 2)
- BNC1 (basonuclin zinc finger protein 1)
- BTRC (beta-transducin repeat containing E3 ubiquitin protein ligase)
- CCPG1 (cell cycle progression 1)
- CDC25C (cell division cycle 25C)
- CDC42BPA (CDC42 binding protein kinase alpha)
- CES2 (carboxylesterase 2)
- CFLAR (CASP8 and FADD like apoptosis regulator)
- CHRM3 (cholinergic receptor muscarinic 3)
- CISH (cytokine inducible SH2 containing protein)
- CLCN6 (Cl-/H+ antiporter 6)
- CYBRD1 (cytochrome b reductase 1)
- CYP2A6 (cytochrome P450 family 2 subfamily A member 6)
- CYP2E1 (cytochrome P450 family 2 subfamily E member 1)
- DARS2 (aspartyl-tRNA synthetase 2, mitochondrial)
- DCAF11 (DDB1 and CUL4 associated factor 11)
- DDN (dendrin)
- DDX60 (DExD/H-box helicase 60)
- DNAJB5 (DnaJ heat shock protein family (Hsp40) member B5)
- DST (dystonin)
- EDRF1 (erythroid differentiation regulatory factor 1)
- EFNA3 (ephrin A3)
- EGFR (epidermal growth factor receptor)
- EPB41L5 (erythrocyte membrane protein band 4.1 like 5)
- FAM13A (family with sequence similarity 13 member A)
- FAM184A (family with sequence similarity 184 member A)
- FBN2 (fibrillin 2)
- FBXO11 (F-box protein 11)
- FKBP8 (FKBP prolyl isomerase 8)
- FZD1 (frizzled class receptor 1)
- GATA2 (GATA binding protein 2)
- GGA2 (golgi associated, gamma adaptin ear containing, ARF binding protein 2)
- GLYR1 (glyoxylate reductase 1 homolog)
- GPATCH2L (G-patch domain containing 2 like)
- GSAP (gamma-secretase activating protein)
- GUSBP3 (GUSB pseudogene 3)
- HLCS (holocarboxylase synthetase)
- HNRNPM (heterogeneous nuclear ribonucleoprotein M)
- HOXA1 (homeobox A1)
- HOXB5 (homeobox B5)
- IRF4 (interferon regulatory factor 4)
- ITGB4 (integrin subunit beta 4)
- ITIH2 (inter-alpha-trypsin inhibitor heavy chain 2)
- KCNAB2 (potassium voltage-gated channel subfamily A regulatory beta subunit 2)
- KIF5C (kinesin family member 5C)
- KRT34 (keratin 34)
- LARP4B (La ribonucleoprotein 4B)
- LEF1 (lymphoid enhancer binding factor 1)
- LIMK2 (LIM domain kinase 2)
- LPIN1 (lipin 1)
- MARK4 (microtubule affinity regulating kinase 4)
- MDFIC (MyoD family inhibitor domain containing)
- MMRN2 (multimerin 2)
- MTCP1 (mature T cell proliferation 1)
- NFKBIL1 (NFKB inhibitor like 1)
- NUP214 (nucleoporin 214)
- PDGFRA (platelet derived growth factor receptor alpha)
- PDK3 (pyruvate dehydrogenase kinase 3)
- PER1 (period circadian regulator 1)
- PLEKHB1 (pleckstrin homology domain containing B1)
- PLEKHO2 (pleckstrin homology domain containing O2)
- PMS2P3 (PMS1 homolog 2, mismatch repair system component pseudogene 3)
- POMT2 (protein O-mannosyltransferase 2)
- PPP4R3B (protein phosphatase 4 regulatory subunit 3B)
- PRF1 (perforin 1)
- PRKAR1B (protein kinase cAMP-dependent type I regulatory subunit beta)
- PRSS53 (serine protease 53)
- PTCH1 (patched 1)
- PTH1R (parathyroid hormone 1 receptor)
- RAD52 (RAD52 DNA repair protein)
- RGS10 (regulator of G protein signaling 10)
- SAPCD1 (suppressor APC domain containing 1)
- SELPLG (selectin P ligand)
- SFTPC (surfactant protein C)
- SGSM3 (small G protein signaling modulator 3)
- SHROOM2 (shroom family member 2)
- SOS2 (SOS Ras/Rho guanine nucleotide exchange factor 2)
- SPTLC2 (serine palmitoyltransferase long chain base subunit 2)
- TBCD (tubulin folding cofactor D)
- TECPR2 (tectonin beta-propeller repeat containing 2)
- TFAP2C (transcription factor AP-2 gamma)
- TINAGL1 (tubulointerstitial nephritis antigen like 1)
- TNK1 (tyrosine kinase non receptor 1)
- TXNIP (thioredoxin interacting protein)
- UBE3B (ubiquitin protein ligase E3B)
- WHRN (whirlin)
- XDH (xanthine dehydrogenase)
- ZBTB20 (zinc finger and BTB domain containing 20)
- ZER1 (zyg-11 related cell cycle regulator)
- ZKSCAN5 (zinc finger with KRAB and SCAN domains 5)
- ZNF236 (zinc finger protein 236)
- ZNF277 (zinc finger protein 277)
- ZNF37BP (zinc finger protein 37B, pseudogene)
- ZNF768 (zinc finger protein 768)

Decreased expression (98):
- MAP1S (microtubule associated protein 1S)
- ECM1 (extracellular matrix protein 1)
- CAPN15 (calpain 15)
- CUL9 (cullin 9)
- ARHGEF26 (Rho guanine nucleotide exchange factor 26)
- TSC22D4 (TSC22 domain family member 4)
- CFAP44 (cilia and flagella associated protein 44)
- RELB (RELB proto-oncogene, NF-kB subunit)
- H2AC17 (H2A clustered histone 17)
- TCF7L1 (transcription factor 7 like 1)
- CEMIP2 (cell migration inducing hyaluronidase 2)
- INPPL1 (inositol polyphosphate phosphatase like 1)
- CDK5RAP2 (CDK5 regulatory subunit associated protein 2)
- TNNI3 (troponin I3, cardiac type)
- H3C2 (H3 clustered histone 2)
- DNAJC28 (DnaJ heat shock protein family (Hsp40) member C28)
- SH3GL2 (SH3 domain containing GRB2 like 2, endophilin A1)
- EPHA4 (EPH receptor A4)
- SUGCT (succinyl-CoA:glutarate-CoA transferase)
- WNT7A (Wnt family member 7A)
- GRAMD4 (GRAM domain containing 4)
- H3C1 (H3 clustered histone 1)
- C1QTNF1 (C1q and TNF related 1)
- CCNO (cyclin O)
- WDR91 (WD repeat domain 91)
- MPP3 (MAGUK p55 scaffold protein 3)
- TRABD (TraB domain containing)
- PIP4K2B (phosphatidylinositol-5-phosphate 4-kinase type 2 beta)
- TPCN1 (two pore segment channel 1)
- MCM9 (minichromosome maintenance 9 homologous recombination repair factor)
- H3C8 (H3 clustered histone 8)
- TRAIP (TRAF interacting protein)
- CLUH (CLUH binding protein of NUMT mRNA)
- CHST2 (carbohydrate sulfotransferase 2)
- MYBBP1A (MYB binding protein 1a)
- GRWD1 (glutamate rich WD repeat containing 1)
- CLEC10A (C-type lectin domain containing 10A)
- SKIC2 (SKI2 subunit of superkiller complex)
- FLCN (folliculin)
- TMEM132A (transmembrane protein 132A)
- TEP1 (telomerase associated protein 1)
- S100A3 (S100 calcium binding protein A3)
- LSM14B (LSM family member 14B)
- MYL5 (myosin light chain 5)
- SIX1 (SIX homeobox 1)
- CDON (cell adhesion associated, oncogene regulated)
- ULBP2 (UL16 binding protein 2)
- RNF31 (ring finger protein 31)
- ARMC6 (armadillo repeat containing 6)
- KCNN4 (potassium calcium-activated channel subfamily N member 4)
- BRPF1 (bromodomain and PHD finger containing 1)
- BRAF (B-Raf proto-oncogene, serine/threonine kinase)
- CXCL3 (C-X-C motif chemokine ligand 3)
- TMEM177 (transmembrane protein 177)
- DOCK1 (dedicator of cytokinesis 1)
- RIN1 (Ras and Rab interactor 1)
- DDX54 (DEAD-box helicase 54)
- CNKSR1 (connector enhancer of kinase suppressor of Ras 1)
- ERN2 (endoplasmic reticulum to nucleus signaling 2)
- TMEM209 (transmembrane protein 209)
- PAQR4 (progestin and adipoQ receptor family member 4)
- MAST3 (microtubule associated serine/threonine kinase 3)
- NACA2 (nascent polypeptide associated complex subunit alpha 2)
- MEIS1 (Meis homeobox 1)
- CDK3 (cyclin dependent kinase 3)
- CAPN5 (calpain 5)
- CYP27B1 (cytochrome P450 family 27 subfamily B member 1)
- SNAPC2 (small nuclear RNA activating complex polypeptide 2)
- TMEM8B (transmembrane protein 8B)
- ANXA2P1 (annexin A2 pseudogene 1)
- LOC202181
- NFIX (nuclear factor I X)
- USP6 (ubiquitin specific peptidase 6)
- GLDC (glycine decarboxylase)
- OPA3 (outer mitochondrial membrane lipid metabolism regulator OPA3)
- NUDT1 (nudix hydrolase 1)
- H2AC13 (H2A clustered histone 13)
- SNPH (syntaphilin)
- MTNAP1 (mitochondrial nucleoid associated protein 1)
- AHDC1 (AT-hook DNA binding motif containing 1)
- TMEM212 (transmembrane protein 212)
- GALNT14 (polypeptide N-acetylgalactosaminyltransferase 14)
- DSPP (dentin sialophosphoprotein)
- MAD1L1 (mitotic arrest deficient 1 like 1)
- MXD3 (MAX dimerization protein 3)
- CDH7 (cadherin 7)
- ALPK1 (alpha kinase 1)
- ZNF629 (zinc finger protein 629)
- HPS6 (HPS6 biogenesis of lysosomal organelles complex 2 subunit 3)
- MMP1 (matrix metallopeptidase 1)
- NBEAL2 (neurobeachin like 2)
- CWF19L1 (CWF19 like cell cycle control factor 1)
- SPTLC3 (serine palmitoyltransferase long chain base subunit 3)
- GOLGA1 (golgin A1)
- WDR18 (WD repeat domain 18)
- ARAP3 (ArfGAP with RhoGAP domain, ankyrin repeat and PH domain 3)
- SUZ12P1 (SUZ12 pseudogene 1)
- RPP25 (ribonuclease P/MRP subunit p25)

Gene list: sulfamethoxazole-7366
